Organism: Homo sapiens
Source: ChEA3 benchmark signatures
Content: genes that go down after a single transcription factor is knocked out, knocked down or overexpressed (GEO study)

Genes (280):
ARF5, RAB31, RAMP3, EFNB3, TACC1, AMFR, GPER1, WBP1L, TBCB, KIF5C, ART4, FERMT2, PLCXD1, OAS2, TOMM34, PACSIN1, KRTDAP, PLEKHA4, ALKBH8, SIPA1L2, CLSTN2, ARHGAP36, CALCR, SLC25A22, MAP3K20,
F8A1, THBS1, RETREG1, FAM117B, TGFBRAP1, GATA3, MED30, TMEM203, HERC5, ASCL1, CERS5, PCDH19, PGR, RGS17, PCP4, ANKRD39, RPPH1, RNF150, IFIT3, IFI44, ST8SIA4, DNLZ, NCOA7, STX8, UBE2G1,
CDH18, GAS2L3, GBP1, S100A8, H2AJ, OLFM1, TENM3, CYP26B1, DTNA, ITPRID2, DERL2, HEY2, RSAD2, BTC, KRT17, FCMR, ELOVL2, ANXA1, PPP1R11, RAB32, MX1, KRT6A, UGCG, RGS22, AMER1,
ANGEL2, DTD1, ACTN1, LYPLA2, EFHD1, ITM2A, AP1M1, PARP12, PRPH, FAM53C, HCP5, DCAF4, TWF2, MT1F, SLC25A23, M6PR, HNRNPA3, PIP5K1C, OCRL, FAM163A, CASK, LRFN4, SYBU, SLC7A5, DEGS2,
HS3ST3A1, MIR503HG, MYB, FBXL20, SOCS2, PTGES, H1-10, RAPGEFL1, PSMD10, KCNJ8, ZNF821, PDZK1, LGALS1, EPN1, SHROOM2, CMPK2, ZNF618, RASL11B, LPCAT1, ST6GALNAC6, DCLK1, IFI44L, PDXK, DKK1, DEPTOR,
TFF3, CIART, XAF1, SGK1, OPN3, TPM1, RASD1, SLC39A6, MAFB, MARCKS, IFI35, H2AC25, MKX, RFXANK, NELL2, ADGRG6, MGP, TUBB3, PLSCR3, TIPARP, MSX1, CLDN1, MT1A, MACROD1, AFAP1L2,
HLA-A, NTAQ1, AUNIP, HCK, LRRC8A, GULP1, FKBP4, EGR3, TENT5A, KCNF1, CA4, GFRA1, ZBTB8A, PLPP6, TBCA, IRX5, RYBP, MAFA, SMARCD1, RAB30, RAB2B, ENTREP1, APOD, ESR1, CCNA1,
ZSWIM1, NELFCD, RHNO1, NRAS, TUBB6, CCDC167, LHPP, CAV1, HID1, TMEM26, SLC35F6, KCNMB4, ADIPOR2, TBC1D13, IFI6, AGR2, LMBR1, IFITM2, H1-0, LANCL1, MAD2L2, IGSF1, PMP22, OAS1, PLOD3,
PDLIM7, PROCR, CEMIP2, MYO1D, SLC30A1, MT2A, DYNLRB1, TMT1B, RBM24, IDS, CFDP1, NELFE, OASL, SLC2A8, ZC2HC1A, TIMP1, RHOD, MX2, CACNB3, ZFYVE21, MB21D2, DNASE1L2, ISG20, YBX2, IFITM1,
CXCL12, CTXN1, SLC15A3, MT1X, ZBED1, NAB2, HELZ2, IRX3, ID3, EVL, DUSP5, PALLD, GNL3L, MAP4K2, MAD1L1, TOP1MT, GTF2E1, EFEMP1, CAMK1, PLSCR1, TSPAN33, EGR1, AMD1, GARRE1, MEX3C,
PLAC1, MAP6D1, CCDC85A, SPIN1, PIM1, KLF6, TRIM8, MYD88, SLF2, PLBD2, BMP7, STX3, KCTD15, CKAP2L, SGCG, CRABP1, JADE2, ADCY1, CARM1, BPNT1, FLOT2, KCNK12, CDA, CDC25B, SEC61A2,
SLC1A1, FOS, ADAM2, SHISA2, FBXO21

Experiment: NR5A2 KD HUMAN GSE47803 CREEDSID GENE 1819 DOWN
